CPC009 VCAP 24H-flunisolide-10.0
Homo sapiens, Enrichr library LINCS L1000 Chem Pert

Set type: genes differentially expressed after treatment with a drug or compound
Resource: https://clue.io/

Up-regulated or higher (42):
AAGAB, ACKR4, ACSBG1, ADCK2, AKAP13, AMDHD2, APBB2, ARID5B, ATP2A3, ATP6V1F, BMP3, CA5BP1, CACNA1F, CASP1, CCDC144A, CDC14A, CDKN2A, CEBPD, DCTN5, DLEC1, EDEM3, EPN2, GFAP, GLRX5, GPR161,
GRB10, HIF1A, IFNA2, KCNH6, LSM14A, NEU2, NPRL3, NR0B1, NR0B2, NRF1, PKP3, PLS1, PROS1, RASGRF1, TRAPPC6A, ZWILCH, ZWINT

Down-regulated or lower (41):
ADAM5, ADAMTS9, ADI1, AGER, AKT1, APOOL, ASS1, BCAP29, BTN3A1, C3, CD86, CDKN2D, CHL1, CLEC1B, COL2A1, CRYZ, DENR, DUSP3, EIF1, FTSJ1, FXYD7, HAUS6, IKBKB, IL1B, JADE2,
KYAT3, LIN7A, MICALL1, NALF2, OXA1L, OXCT1, PAFAH1B3, PLEKHH3, RAB31, RBM15B, SATB1, SMNDC1, SPTAN1, TRAPPC13, WASF3, ZNF862
